CPC008 A375 6H-BRD-K14749055-10.0
Homo sapiens, Enrichr library LINCS L1000 Chem Pert

Set type: genes differentially expressed after treatment with a drug or compound
Resource: https://clue.io/

Up-regulated or higher (39):
- ABCA1 (ATP binding cassette subfamily A member 1)
- ACO2 (aconitase 2)
- ADAMTS7 (ADAM metallopeptidase with thrombospondin type 1 motif 7)
- ADCY2 (adenylate cyclase 2)
- ARID4B (AT-rich interaction domain 4B)
- ATP6V0C (ATPase H+ transporting V0 subunit c)
- B4GALT4 (beta-1,4-galactosyltransferase 4)
- C2CD5 (C2 calcium dependent domain containing 5)
- C6orf62 (chromosome 6 open reading frame 62)
- CDH3 (cadherin 3)
- CEP76 (centrosomal protein 76)
- CYP2W1 (cytochrome P450 family 2 subfamily W member 1)
- CYP51A1 (cytochrome P450 family 51 subfamily A member 1)
- DTNA (dystrobrevin alpha)
- DUSP7 (dual specificity phosphatase 7)
- EID1 (EP300 interacting inhibitor of differentiation 1)
- EPS8L2 (EPS8 signaling adaptor L2)
- FERMT2 (FERM domain containing kindlin 2)
- GRID2 (glutamate ionotropic receptor delta type subunit 2)
- HAVCR1 (hepatitis A virus cellular receptor 1)
- HNF4A (hepatocyte nuclear factor 4 alpha)
- HSD17B11 (hydroxysteroid 17-beta dehydrogenase 11)
- HSPG2 (heparan sulfate proteoglycan 2)
- HTR5A (5-hydroxytryptamine receptor 5A)
- IL27RA (interleukin 27 receptor subunit alpha)
- ITGA2B (integrin subunit alpha 2b)
- KCNJ12 (potassium inwardly rectifying channel subfamily J member 12)
- LOC440434
- LRPAP1 (LDL receptor related protein associated protein 1)
- LSM14A (LSM14A mRNA processing body assembly factor)
- MVB12B (multivesicular body subunit 12B)
- NPRL3 (NPR3 like, GATOR1 complex subunit)
- NR0B1 (nuclear receptor subfamily 0 group B member 1)
- NR0B2 (nuclear receptor subfamily 0 group B member 2)
- NUDT7 (nudix hydrolase 7)
- OGT (O-linked N-acetylglucosamine (GlcNAc) transferase)
- PTK2B (protein tyrosine kinase 2 beta)
- SMNDC1 (survival motor neuron domain containing 1)
- THAP11 (THAP domain containing 11)

Down-regulated or lower (27):
- ADSS2 (adenylosuccinate synthase 2)
- AKR1C1 (aldo-keto reductase family 1 member C1)
- AMDHD2 (amidohydrolase domain containing 2)
- API5 (apoptosis inhibitor 5)
- ARHGAP25 (Rho GTPase activating protein 25)
- BCAT2 (branched chain amino acid transaminase 2)
- BEX4 (brain expressed X-linked 4)
- CAPN1 (calpain 1)
- CCL22 (C-C motif chemokine ligand 22)
- CHD7 (chromodomain helicase DNA binding protein 7)
- DDX19A (DEAD-box helicase 19A)
- DHRS2 (dehydrogenase/reductase 2)
- DNPH1 (2'-deoxynucleoside 5'-phosphate N-hydrolase 1)
- DPY19L2P2 (DPY19L2 pseudogene 2)
- GAR1 (GAR1 ribonucleoprotein)
- HADHA (hydroxyacyl-CoA dehydrogenase trifunctional multienzyme complex subunit alpha)
- ITGB4 (integrin subunit beta 4)
- KNOP1 (lysine rich nucleolar protein 1)
- LYRM1 (LYR motif containing 1)
- MELK (maternal embryonic leucine zipper kinase)
- NALF2 (NALCN channel auxiliary factor 2)
- PFKL (phosphofructokinase, liver type)
- RAI14 (retinoic acid induced 14)
- RPN1 (ribophorin I)
- SMC4 (structural maintenance of chromosomes 4)
- SUGCT (succinyl-CoA:glutarate-CoA transferase)
- TALDO1 (transaldolase 1)
